Set: tobramycin-2841
Species: Homo sapiens
Database: Harmonizome dataset CMAP Signatures of Differentially Expressed Genes for Small Molecules
Set type: small molecule perturbation
Association: gene-small molecule associations by differential expression of gene following small molecule perturbation
Measurement: gene expression by microarray

Increased expression (98):
- AAK1 (AP2 associated kinase 1)
- ABCA7 (ATP binding cassette subfamily A member 7)
- ACVR1B (activin A receptor type 1B)
- ADORA3 (adenosine A3 receptor)
- AKR1B1 (aldo-keto reductase family 1 member B)
- ALCAM (activated leukocyte cell adhesion molecule)
- APLP1 (amyloid beta precursor like protein 1)
- ARVCF (ARVCF delta catenin family member)
- CA12 (carbonic anhydrase 12)
- CAPN5 (calpain 5)
- CAPN9 (calpain 9)
- CASP2 (caspase 2)
- CD83 (CD83 molecule)
- CEACAM7 (CEA cell adhesion molecule 7)
- CELF2 (CUGBP Elav-like family member 2)
- COL1A1 (collagen type I alpha 1 chain)
- CXCR4 (C-X-C motif chemokine receptor 4)
- CYP2A6 (cytochrome P450 family 2 subfamily A member 6)
- CYP2B6 (cytochrome P450 family 2 subfamily B member 6)
- DIO2 (iodothyronine deiodinase 2)
- DMRT1 (doublesex and mab-3 related transcription factor 1)
- DOCK9 (dedicator of cytokinesis 9)
- DOP1B (DOP1 leucine zipper like protein B)
- ELSPBP1 (epididymal sperm binding protein 1)
- ENTPD3 (ectonucleoside triphosphate diphosphohydrolase 3)
- ERN1 (endoplasmic reticulum to nucleus signaling 1)
- FAM182B (family with sequence similarity 182 member B)
- FBXW10B (F-box and WD repeat domain containing 10B)
- FGFR1 (fibroblast growth factor receptor 1)
- FOXN3 (forkhead box N3)
- GPLD1 (glycosylphosphatidylinositol specific phospholipase D1)
- GPSM3 (G protein signaling modulator 3)
- GRM1 (glutamate metabotropic receptor 1)
- GTF2A1 (general transcription factor IIA subunit 1)
- HAO2 (hydroxyacid oxidase 2)
- HDAC7 (histone deacetylase 7)
- HERC5 (HECT and RLD domain containing E3 ubiquitin protein ligase 5)
- HOXC10 (homeobox C10)
- IRF2BP1 (interferon regulatory factor 2 binding protein 1)
- ITGA10 (integrin subunit alpha 10)
- JHY (junctional cadherin complex regulator)
- LMO2 (LIM domain only 2)
- LZTR1 (leucine zipper like post translational regulator 1)
- MAX (MYC associated transcriptional regulator X)
- MNMIP1 (manchette microtubule inner protein 1)
- NACAD (NAC alpha domain containing)
- NCAPH2 (non-SMC condensin II complex subunit H2)
- NME5 (NME/NM23 family member 5)
- OAS2 (2'-5'-oligoadenylate synthetase 2)
- OSBPL10 (oxysterol binding protein like 10)
- OVGP1 (oviductal glycoprotein 1)
- PADI1 (peptidyl arginine deiminase 1)
- PDE9A (phosphodiesterase 9A)
- PDLIM7 (PDZ and LIM domain 7)
- PI4K2A (phosphatidylinositol 4-kinase type 2 alpha)
- PLCD1 (phospholipase C delta 1)
- PLCH1 (phospholipase C eta 1)
- PRKACA (protein kinase cAMP-activated catalytic subunit alpha)
- PSMB2 (proteasome 20S subunit beta 2)
- PTH2R (parathyroid hormone 2 receptor)
- QTGAL (queuosine-tRNA galactosyltransferase)
- RGS14 (regulator of G protein signaling 14)
- RNF122 (ring finger protein 122)
- RYR1 (ryanodine receptor 1)
- SH3BP2 (SH3 domain binding protein 2)
- SLC12A4 (solute carrier family 12 member 4)
- SLC1A7 (solute carrier family 1 member 7)
- SLC22A14 (solute carrier family 22 member 14)
- SLC2A11 (solute carrier family 2 member 11)
- SLC39A9 (solute carrier family 39 member 9)
- SLC9A3 (solute carrier family 9 member A3)
- SMARCA1 (SNF2 related chromatin remodeling ATPase 1)
- SMC4 (structural maintenance of chromosomes 4)
- SPOCK2 (SPARC (osteonectin), cwcv and kazal like domains proteoglycan 2)
- SRPX2 (sushi repeat containing protein X-linked 2)
- STARD8 (StAR related lipid transfer domain containing 8)
- SUGP1 (SURP and G-patch domain containing 1)
- SYN2 (synapsin II)
- TAF6L (TATA-box binding protein associated factor 6 like)
- TGM2 (transglutaminase 2)
- TK2 (thymidine kinase 2)
- TM6SF1 (transmembrane 6 superfamily member 1)
- TMT1A (thiol methyltransferase 1A)
- TNFAIP3 (TNF alpha induced protein 3)
- TRAM1 (translocation associated membrane protein 1)
- UBQLN4 (ubiquilin 4)
- USP12 (ubiquitin specific peptidase 12)
- USP27X (ubiquitin specific peptidase 27 X-linked)
- VAV2 (vav guanine nucleotide exchange factor 2)
- VCPIP1 (valosin containing protein interacting protein 1)
- VEGFA (vascular endothelial growth factor A)
- VPS50 (VPS50 subunit of EARP/GARPII complex)
- ZCCHC14 (zinc finger CCHC-type containing 14)
- ZFHX4 (zinc finger homeobox 4)
- ZNF137P (zinc finger protein 137, pseudogene)
- ZNF37BP (zinc finger protein 37B, pseudogene)
- ZNF446 (zinc finger protein 446)
- ZSCAN31 (zinc finger and SCAN domain containing 31)

Decreased expression (98):
- ADCY6 (adenylate cyclase 6)
- AHR (aryl hydrocarbon receptor)
- ALG12 (ALG12 alpha-1,6-mannosyltransferase)
- ANKZF1 (ankyrin repeat and zinc finger peptidyl tRNA hydrolase 1)
- ARHGDIG (Rho GDP dissociation inhibitor gamma)
- ATG16L1 (autophagy related 16 like 1)
- ATG4A (autophagy related 4A cysteine peptidase)
- BCOR (BCL6 corepressor)
- BFSP1 (beaded filament structural protein 1)
- BGLAP (bone gamma-carboxyglutamate protein)
- CHST7 (carbohydrate sulfotransferase 7)
- CIDEC (cell death inducing DFFA like effector c)
- CILK1 (ciliogenesis associated kinase 1)
- CLASRP (CLK4 associating serine/arginine rich protein)
- CLDN15 (claudin 15)
- COBL (cordon-bleu WH2 repeat protein)
- COQ6 (coenzyme Q6, monooxygenase)
- CORO1A (coronin 1A)
- CORT (cortistatin)
- CPTP (ceramide-1-phosphate transfer protein)
- CRABP1 (cellular retinoic acid binding protein 1)
- CTAGE9 (CTAGE family member 9)
- DBNDD1 (dysbindin domain containing 1)
- DDX54 (DEAD-box helicase 54)
- DENND4A (DENN domain containing 4A)
- DGCR11 (DiGeorge syndrome critical region gene 11)
- ENTPD5 (ectonucleoside triphosphate diphosphohydrolase 5)
- ERBIN (erbb2 interacting protein)
- ERCC5 (ERCC excision repair 5, endonuclease)
- ERMAP (erythroblast membrane associated protein (Scianna blood group))
- F8 (coagulation factor VIII)
- FKBP10 (FKBP prolyl isomerase 10)
- GK3 (glycerol kinase 3)
- H2AC13 (H2A clustered histone 13)
- H4C4 (H4 clustered histone 4)
- HMOX1 (heme oxygenase 1)
- HSD17B8 (hydroxysteroid 17-beta dehydrogenase 8)
- HYI (hydroxypyruvate isomerase (putative))
- IPO8 (importin 8)
- KIAA0894
- KIF16B (kinesin family member 16B)
- KIZ (kizuna centrosomal protein)
- KLHL36 (kelch like family member 36)
- LRRC37A2 (leucine rich repeat containing 37 member A2)
- MAGOHB (mago homolog B, exon junction complex subunit)
- MAST3 (microtubule associated serine/threonine kinase 3)
- MATCAP2 (microtubule associated tyrosine carboxypeptidase 2)
- MEX3C (mex-3 RNA binding family member C)
- MYL5 (myosin light chain 5)
- NDE1 (nudE neurodevelopment protein 1)
- NDUFAF7 (NADH:ubiquinone oxidoreductase complex assembly factor 7)
- NIPAL2 (NIPA like domain containing 2)
- NR1H2 (nuclear receptor subfamily 1 group H member 2)
- NRBF2 (nuclear receptor binding factor 2)
- NRGN (neurogranin)
- NUDT18 (nudix hydrolase 18)
- P3H1 (prolyl 3-hydroxylase 1)
- PIGZ (phosphatidylinositol glycan anchor biosynthesis class Z (Gwada blood group))
- PITX2 (paired like homeodomain 2)
- POLH (DNA polymerase eta)
- PRELID3B (PRELI domain containing 3B)
- PTPN9 (protein tyrosine phosphatase non-receptor type 9)
- RHBDF2 (rhomboid 5 homolog 2)
- RNASEL (ribonuclease L)
- SLC12A8 (solute carrier family 12 member 8)
- SLC47A1 (solute carrier family 47 member 1)
- SMG1 (SMG1 nonsense mediated mRNA decay associated PI3K related kinase)
- SMPD2 (sphingomyelin phosphodiesterase 2)
- SMPDL3B (sphingomyelin phosphodiesterase acid like 3B)
- SPATA2L (spermatogenesis associated 2 like)
- SPIDR (scaffold protein involved in DNA repair)
- SPSB1 (splA/ryanodine receptor domain and SOCS box containing 1)
- SYNGR3 (synaptogyrin 3)
- SYT17 (synaptotagmin 17)
- TBX19 (T-box transcription factor 19)
- TENT5C (terminal nucleotidyltransferase 5C)
- TLN1 (talin 1)
- TMEM115 (transmembrane protein 115)
- TMEM209 (transmembrane protein 209)
- TMEM254 (transmembrane protein 254)
- TMEM62 (transmembrane protein 62)
- TRIM5 (tripartite motif containing 5)
- TRMT2A (tRNA methyltransferase 2A)
- TWF2 (twinfilin actin binding protein 2)
- USP20 (ubiquitin specific peptidase 20)
- VEGFC (vascular endothelial growth factor C)
- WWC2 (WW and C2 domain containing 2)
- ZDHHC14 (zDHHC palmitoyltransferase 14)
- ZFP69B (ZFP69 zinc finger protein B)
- ZMAT5 (zinc finger matrin-type 5)
- ZNF107 (zinc finger protein 107)
- ZNF205 (zinc finger protein 205)
- ZNF280D (zinc finger protein 280D)
- ZNF329 (zinc finger protein 329)
- ZNF516 (zinc finger protein 516)
- ZNF574 (zinc finger protein 574)
- ZNF675 (zinc finger protein 675)
- ZNF767P (zinc finger family member 767, pseudogene)
